Throughput Molecule Screening Nrf2-Dependent GSE130294 6
Mus musculus, Enrichr library RNAseq Automatic GEO Signatures Mouse

Study: GSE130294
Set type: genes differentially expressed between conditions of a GEO RNA-seq study

Up-regulated or higher (250):
Aars1, Ablim2, Acbd6, Ace, Acot1, Acot2, Adm2, Adss1, Afg3l2, Agap1, Agrn, Ahnak2, AI607873, Aif1l, Akna, Aldh1l2, Ampd3, Angptl6, Anxa8, Apol9a, Apol9b, Aprt, Arap2, Arhgef2, Asns,
Atf4, Atf5, Atp6v0d2, BC022687, Bst2, C1qbp, Ca6, Calhm6, Cars1, Ccdc136, Cd274, Cdk18, Cdo1, Cdt1, Cep104, Chac1, Chchd10, Chd5, Cilp2, Coch, Col11a2, Col18a1, Cox6a2, Cpne2, Cxcl9,
Cyb5r1, Dcxr, Ddit3, Dhx58, Dio2, Dlg2, Dmd, Dtnb, Dusp18, Ednrb, Eif3f, Extl1, Fabp3, Fads6, Fam124a, Fnip2, Frrs1, Gab2, Gars1, Gdf15, Gm10233, Gm14494, Gm8730, Got1, Gpc1,
Gpnmb, Gpr137b, Gpr68, Gpt2, Grina, Gsta3, Gsto1, Gstt2, Gvin2, Gyg1, H1f0, H2-D1, H2-K1, H2-K2, H2-M3, H2-Q4, H2-Q5, H2-Q6, H2-Q7, H2-T10, H2-T11-ps, H2-T22, H2-T23, H2-T24, H2-T5,
Haus4, Heatr9, Herc6, Hhipl1, Homer3, Hspa9, Hspb8, Hvcn1, Iars1, Idua, Ifi203, Ifi206, Ifi44, Ifit1, Ifit3, Ifit3b, Igtp, Il18bp, Il1rl1, Inhba, Irf7, Irgm1, Isg15, Itgb3, Klf15,
Klhl40, Lamc2, Lonp1, Lrrc75a, Ly6e, Fez1, Maoa, Mars1, Maz, Mcm7, Mgat4b, Mkx, Mlkl, Morn4, Mpst, Mreg, Mrgbp, Mrgpre, Mroh1, Mthfd2, Mtss2, Mustn1, Mx2, Myo1d, Naga,
Naglu, Nars1, Nat8f3, Neu1, Nfe2l1, Nlrc5, Notch3, Npc1, Nrip2, Nupr1, Oas1a, Oas1g, Oas2, Oas3, Oasl2, Ogfr, Oplah, Optn, Ostn, Oxa1l, Parp12, Pck2, Pdzd7, Phf11b, Phf11d,
Phgdh, Phyhd1, Piezo1, Pitpnm2, Plac8, Plekhg4, Plekhn1, Plekho1, Podn, Prelid3a, Psat1, Psmb8, R3hdm2, Rab27a, Raf1, Rasl11a, Rhbdd1, Rnf114, Rnf157, RP24-78F23.1, Rpsa, Rragd, Rsad2, Rtp4, Sars1,
Scx, Sesn2, Sh2d6, Shc2, Shmt2, Siva1, Slc27a1, Slc38a1, Slc6a8, Slc7a1, Slc7a5, Slfn2, Slfn8, Soat2, Specc1, Spire1, St6gal1, Stat1, Stat2, Stbd1, Taldo1, Tap1, Tbc1d2, Tbc1d31, Tgtp2,
Tmeff1, Tmem106a, Tmem140, Tmem268, Tom1, Tor3a, Trib3, Trim30a, Trim37, Trim63, Trim66, Trp53i11, Ttc39c, Uap1l1, Unc93a, Unc93a2, Usp18, Vat1, Vegfb, Vldlr, Whrn, Xaf1, Yars1, Zbp1, Zkscan17

Down-regulated or lower (250):
Pcp4l1, Sesn1, Steap4, Dkk2, Meox1, Epas1, Ikbip, Abca8a, Lyz2, Spry4, Slit2, Hmgcs1, Fibin, Ackr3, Lum, Mmp19, Il1r1, Ndrg4, Has2, Col11a1, Col14a1, Plagl1, Arf4, Cacna2d1, Zfp354c,
Loxl2, Il33, Serpina3c, Dpep1, Arrb1, Ext1, Sod3, Ddx4, Fkbp7, Ptgfr, Brinp1, S100a4, Cilp, Fgf7, Sdc4, Susd2, Oat, Tfpi, Atp2b4, Col12a1, Top2b, Pdlim1, Errfi1, Thsd4, Adam9,
Ccn1, Ifngr1, Tmtc1, Tmem176a, Tnmd, Pitpnc1, Chl1, Itga9, Stxbp6, Cyth3, C1qtnf7, Mdga1, Adcy5, Sema3a, Plcl1, Ccn2, Galnt13, Kif26b, Ssr1, Tgfbi, Slc5a3, Sema5a, Tank, Prss23, Olfml2a,
Gas2, Col27a1, Cavin1, Efemp1, Socs3, Nfib, Scara5, Adm, Grk5, Pde4b, Agtr1a, LHFP, Ces1g, Gpm6b, Emp1, Ctxnd1, Scd1, Emilin2, Heg1, Rgs4, Lrrc17, Tuba1c, Tnn, Pcolce2, Dnajc3,
Tmem176b, Itga1, Pcdh19, Gdpd2, Tcp11l2, Cd302, Srpx, Hmcn1, Tm4sf1, Col23a1, Ca12, Pcdh18, Mturn, Fndc1, Scn7a, Mgst3, Sec16b, Man1a, Map4k3, Nid2, Col6a5, Cd34, Wnt5a, Cyria, Frmd6,
Wif1, Dcn, Sparcl1, Nrp1, Sfrp1, Fgf2, Spry2, Plat, Hp, Ifitm1, Sfrp2, Timp3, Calr, B3galnt1, Gja1, Rab40b, Cbln1, Serping1, Itga11, Clu, Prickle1, Igf2, Tnc, Serpine1, Col8a1,
Slco3a1, Arsj, Rbfox1, Vdr, Nkd1, Ptgs2, Aldh1a3, Sar1a, Frzb, Thbd, Slc1a3, Scd2, Mme, Manf, Rhoj, Ibsp, Angpt1, Tmem263, Il1rn, Adgre1, Sec24d, Abca9, Spry1, Pid1, Epha3,
Wipi1, Etv5, Slc38a2, Cxcl1, Agtr2, Fgf10, Cyp2f2, P4ha2, Fam114a1, Cacna1g, Osr2, Fst, Maco1, Angptl4, Magohb, Msr1, Rnd3, Lrrn3, S100a10, Hivep3, Syt13, Sec23a, Tmem123, Gpx3, Igfbp3,
Robo1, Cd47, Lgr4, Cacna1c, Ehd2, Spon1, Scara3, Nkd2, Fstl1, Rnf145, Palmd, Ccl20, Deptor, Nfkbia, Lama2, Adk, Col3a1, Sparc, Kctd12, Dpt, Sertad4, Tril, Cacna1d, Glul, Trib2,
Fas, Rdh10, Dio3, Plekhh2, Il6, Vcan, Hs6st2, Nrg1, Pde9a, Slc2a13, Plek, Cav1, Cxcl14, Insig2, Fam13c, Ccnd1, Mgp, Fkbp14, Hspa5, Rab33b, Hpgd, Tslp, Id4, Lgr5, Dipk2a
